CPC016 HT29 6H-vinblastine sulfate-10.0
Homo sapiens, Enrichr library LINCS L1000 Chem Pert

Set type: genes differentially expressed after treatment with a drug or compound
Resource: https://clue.io/

Up-regulated or higher (77):
- ADH5 (alcohol dehydrogenase 5 (class III), chi polypeptide)
- AKR1B1 (aldo-keto reductase family 1 member B)
- ANGPTL2 (angiopoietin like 2)
- ANKRA2 (ankyrin repeat family A member 2)
- AP1M2 (adaptor related protein complex 1 subunit mu 2)
- APOE (apolipoprotein E)
- ARHGAP28 (Rho GTPase activating protein 28)
- ARHGEF3 (Rho guanine nucleotide exchange factor 3)
- ARRB2 (arrestin beta 2)
- ASIC2 (acid sensing ion channel subunit 2)
- ASMT (acetylserotonin O-methyltransferase)
- ASMTL (acetylserotonin O-methyltransferase like)
- ATP11A (ATPase phospholipid transporting 11A)
- ATRAID (all-trans retinoic acid induced differentiation factor)
- ATXN2L (ataxin 2 like)
- C5 (complement C5)
- C6orf62 (chromosome 6 open reading frame 62)
- CACNG4 (calcium voltage-gated channel auxiliary subunit gamma 4)
- CACNG5 (calcium voltage-gated channel auxiliary subunit gamma 5)
- CAPZA2 (capping actin protein of muscle Z-line subunit alpha 2)
- CCL18 (C-C motif chemokine ligand 18)
- CCR9 (C-C motif chemokine receptor 9)
- CD59 (CD59 molecule (CD59 blood group))
- CDC40 (cell division cycle 40)
- CDHR1 (cadherin related family member 1)
- CENPS (centromere protein S)
- CEP131 (centrosomal protein 131)
- CEP72 (centrosomal protein 72)
- CHD8 (chromodomain helicase DNA binding protein 8)
- CHM (CHM Rab escort protein)
- CLN8 (CLN8 transmembrane ER and ERGIC protein)
- CREB1 (cAMP responsive element binding protein 1)
- CST8 (cystatin 8)
- CTBP2 (C-terminal binding protein 2)
- DKK3 (dickkopf Wnt signaling pathway inhibitor 3)
- DMD (dystrophin)
- DNAI2 (dynein axonemal intermediate chain 2)
- DNASE1L1 (deoxyribonuclease 1 like 1)
- DPM2 (dolichyl-phosphate mannosyltransferase subunit 2, regulatory)
- EDEM3 (ER degradation enhancing alpha-mannosidase like protein 3)
- ERLIN1 (ER lipid raft associated 1)
- ETHE1 (ETHE1 persulfide dioxygenase)
- EZH2 (enhancer of zeste 2 polycomb repressive complex 2 subunit)
- F11R (F11 receptor)
- FAM149B1 (family with sequence similarity 149 member B1)
- FDFT1 (farnesyl-diphosphate farnesyltransferase 1)
- FGF5 (fibroblast growth factor 5)
- FZD1 (frizzled class receptor 1)
- GABRB3 (gamma-aminobutyric acid type A receptor subunit beta3)
- GDI2 (GDP dissociation inhibitor 2)
- GRTP1 (growth hormone regulated TBC protein 1)
- GULP1 (GULP PTB domain containing engulfment adaptor 1)
- GYS1 (glycogen synthase 1)
- HCG4 (HLA complex group 4)
- HDC (histidine decarboxylase)
- HEBP1 (heme binding protein 1)
- HEG1 (heart development protein with EGF like domains 1)
- HLF (HLF transcription factor, PAR bZIP family member)
- HNRNPAB (heterogeneous nuclear ribonucleoprotein A/B)
- HOMER2 (homer scaffold protein 2)
- HSPG2 (heparan sulfate proteoglycan 2)
- ILK (integrin linked kinase)
- JPT2 (Jupiter microtubule associated homolog 2)
- NALF2 (NALCN channel auxiliary factor 2)
- NFATC3 (nuclear factor of activated T cells 3)
- P4HTM (prolyl 4-hydroxylase, transmembrane)
- PAX8 (paired box 8)
- PIGB (phosphatidylinositol glycan anchor biosynthesis class B)
- POP4 (POP4 ribonuclease P/MRP subunit)
- PPIL2 (peptidylprolyl isomerase like 2)
- PRKCQ (protein kinase C theta)
- RAC2 (Rac family small GTPase 2)
- RFC5 (replication factor C subunit 5)
- SH3BP5 (SH3 domain binding protein 5)
- SZRD1 (SUZ RNA binding domain containing 1)
- TCERG1 (transcription elongation regulator 1)
- TSPAN3 (tetraspanin 3)

Down-regulated or lower (49):
CLEC1B, PROS1, CD4, PLCB3, PRMT8, CBFA2T2, CD81, NBR1, ANK2, CTTN, HBS1L, EP300, BMAL1, ADK, MEIS3P1, RECK, FPGS, GUF1, NOS3, BMP15, ACVR1B, GFPT1, ALDOA, CASKIN2, CLN3,
CDK10, ECPAS, OR10J1, MT1G, LRPAP1, KAZN, ECEL1, LSR, KRT5, NRIP2, ANKRD12, OXCT1, TEX10, FOXG1, IL16, NAV2, NRIP3, ARHGAP26, CYP2A7P1, ADRA1A, DR1, IGFBP6, MAPKAPK2, PTK2B
